Gene set: BRD-K54687541_3-isobutyl-6-{4-[3-(trifluoromethyl)phenyl]piperazin-1-yl}pyrimidine-2,4(1H,3H)-dione_HEPG2_6.0_h_10.0_um
Species: Homo sapiens
Database: Harmonizome dataset LINCS L1000 CMAP Signatures of Differentially Expressed Genes for Small Molecules
Set type: small molecule perturbation
Association: gene-small molecule associations by differential expression of gene following small molecule perturbation
Measurement: gene expression by L1000 assay

Increased expression (85):
1060P11.3 ADD3 ADIRF AKR1C1 APLP2 ARG1 ARPP19 BCL2A1 CCK CD24 CD36 CD59 CEACAM8 CHI3L1 CKB CLC CMTM6 CPE CRIP2 CSTA CXADR CXCL14 DEFA4 EGR3 EMP1
ENPP2 ETS2 EZH2 EZR FASTKD5 FBXO11 GPM6B GPNMB GSN HES1 HLA-DQA1 HMGCS1 ID1 ID3 ID4 IDS JAG1 KLF10 KRT6B LCN2 LPAR6 LTF MMP7 MMP9 MPO
MS4A12 NEBL NPTX2 NTRK2 NUP58 OLFM4 PDE2A PLAGL1 PLPP3 PPP1R3C PRG2 PSAP PTN QPCT RAPGEF2 RGCC S100A8 SDC2 SELENBP1 SERPINA1 SFN SKP1 SMYD2 SPON1 SST
STXBP6 TGFBR2 TIMP3 TPSAB1 TSPAN7 TUBA1A TXNIP UGCG WASF3 WIF1

Decreased expression (94):
CEP192 RPL31 LGALS8 TBC1D9 TRMT13 BAZ1A OBSL1 LARP4 UBE3C BASP1 IBTK SLC2A10 DST RPS6KA1 HOXC6 MTCL1 CX3CR1 SYNRG CHIC2 CHD9 WASHC4 GLS TIA1 PIP4K2B THOC2
ANKRD36B LAMB1 TOX3 GSTA4 ABCC3 TMEM45A CEMIP2 CDC42BPA TNFRSF10B ATR PMS1 MX2 TIMM9 ATXN1 EHBP1 GALNT7 CSE1L NMT1 FCGBP CCNF ABLIM1 PHF11 RALGAPA1 MED13 TASOR
GOLGA8A AKAP9 CPD LYST PTPN2 TBC1D31 APPBP2 BRCA1 FNBP4 FNDC3B CEMIP CALD1 EDRF1 NUP62 CSTF3 DDB2 ANKRD17 JMJD6 SEL1L3 GSAP RNF128 CDK12 ABCA1 CD55 PDGFRA
TCERG1 SPG11 SYNJ2 HOPX N4BP2L2 ADGRG6 CANT1 RXYLT1 MBNL2 FAM216A PDLIM5 EIF5A INTS8 DHRS2 SENP6 PLAC8 CDK14 PDS5A ZNF451
